CPC001 PC3 24H-l-733,060 hydrochloride-10.0
Homo sapiens, Enrichr library LINCS L1000 Chem Pert

Set type: genes differentially expressed after treatment with a drug or compound
Resource: https://clue.io/

Up-regulated or higher (5):
MCOLN1 CRY2 NOTCH1 FBXO11 CASP6

Down-regulated or lower (7):
ABCC5, ANKRA2, DPYSL4, GATA3, KDM4B, NR0B1, NR0B2
